# EPHA6 knockdown 96h MCF7

Organism: Homo sapiens
Source: Enrichr library L1000 Kinase and GPCR Perturbations
Set type: genes differentially expressed after knockdown, knockout, mutation or overexpression of the named gene
Resource: https://clue.io/

Up-regulated or higher (300):
NOTCH3, UBTD1, RPL4, PCDHGA8, TLX1, LOC730101, EIF2B4, RPL34, ATP10A, SH3GL1, PGS1, AP5M1, LOC100131532, RLF, H4C7, PLA2G15, OR2H2, KRT19P2, DCUN1D1, PSMA4, GRM7, TUBA8, ATXN7L1, TLR4, RPS10,
NOTCH1, AOC4P, EPS15L1, SLC20A2, EAPP, PPARA, CKMT2, FUT5, TPT1, CCNK, PLPP3, XYLB, CXCR5, CREBZF, MRPS18C, AQP2, MAPK8IP3, MYO1C, ZNF75D, PRR34, PRPF3, MAPK8IP1, CACNA1I, NFASC, BZW2,
LRP5L, LCN2, TEX41, IL1RAPL1, MTO1, RPL37, AFF2, GFM1, FUBP1, SLC22A1, CEP162, CCN4, AP4E1, MTRF1, RPL9, DNASE1, SUGP1, DCAF13, HRH4, PSPC1, MARCHF5, COPE, NTSR2, C5AR2, SDK2,
ZNF197, STK38, PPP2R5D, EDRF1, ERC1, RESF1, PSMD12, ANKRD27, KLHDC4, PIDD1, MED25, CANT1, IFRD1, GTF3C2, HOXA3, EEF1G, GML, NOL7, ZNF234, ATG7, MICA, GBF1, RPS18, EEF1A1, GRIA3,
FAM50B, GLMN, GREM2, PIGQ, CHD4, MRTFA, POM121, EPB41L5, ZBTB33, CCN6, HOXC4, USP3, ARAP1, HK1, ASXL1, ZFHX2, MMS19, PDZD7, RPS24, XPA, LMX1B, TRMO, ACTG1, TAF13, SART3,
ABCD1, PADI3, AKAP9, B3GAT1, DBT, MINDY2, RPL30, RECQL5, SENP5, ENGASE, KCNA4, REN, EPN3, LSM6, H2BC4, HLA-DMB, TUBGCP2, RXFP3, N4BP2L2, HOXA2, MRPS11, TUBBP5, OPRK1, PRKD1, FMOD,
XPO7, CAMK2B, SIN3B, H2BC12, GARS1, TGM5, OSBPL2, ZNF451, FICD, RPL23A, DCAF11, ESF1, SLC28A1, TCP1, FFAR3, RPLP0, CYP2C18, ADAMTS20, HBB, GEMIN7, MOCS2, IFNG, ATP6V0A4, GNL3, ROCK1,
SYF2, CEP152, LSS, TJP3, NAV3, MAST1, FOCAD, ULBP2, COL6A3, LOC100131510, BPESC1, UBC, TIMM22, SCUBE3, TBC1D30, MTNAP1, FDFT1, MYO1B, NPHP4, RAD54L2, CNOT2, HSD3B1, MMP25, HTR5A, LZTS1,
ZNF225, RAD52, RPL13, LPA, NOL10, SUPT7L, SRSF8, EI24, ARHGAP24, LSG1, RAB3IL1, CD226, TTPA, H2BC7, KRT8, TMEM212, CYP2C9, RPS27, RAPGEF1, TRPM3, RARB, EPHA5, RPLP1, CHRNA10, EMC2,
HLA-DRB4, ELF3, CIAO2B, IGHA1, RAP1B, SETX, RPS13, MTARC2, RPS23, CPN1, MEFV, AKAP8L, MCF2, DDX21, GMPPA, ZXDB, TAP2, TNIP3, KCNA10, AFDN, RPL41, USP49, AVPI1, PTEN, LOC440792,
LRTM1, ABCA7, THAP4, USH2A, MFN1, DTNB, AAK1, OCLM, HIGD1B, WARS2, C9ORF38, RPL6, NUP62, SLC22A7, MRPL35, TBR1, RPL7, MROH9, DET1, PDCD5, MEPE, RDH16, SPAM1, MAGEA10, PTMS,
MYL3, CDK20, TSHZ2, MYCN, RPS15, LHFPL6, STK10, EGOT, RPL7A, QPCTL, GARRE1, ANKMY1, TAS2R7, GRIK2, RPS4X, ABCC6, SIRT7, GRIN2C, EIF3F, ASB9, RGS6, NRIP2, MAP3K13, BCL2L14, SPTBN5

Down-regulated or lower (300):
NSL1, HMGXB4, LOC100128640, TMEM243, PTGIS, NPY2R, AKAP3, PIWIL1, SPATA1, FSHR, PPP1R2C, KNTC1, NDUFA2, THOC1, C1orf159, CLOCK, GID4, ARMC7, ZNF43, CRYBG2, FGFR3, TXK, KRT1, SF3A3, ADCK2,
DOCK5, G6PC2, GNPDA1, GIT2, FIS1, PDPR, UBXN4, UPK2, CADM3, DMTN, EHMT2, NDRG4, BTN2A3P, UBR4, RFC4, BRDT, CENPO, GPS2, GCN1, COA3, GDF15, NEUROD4, BTBD3, CRCP, TM9SF1,
IFT25, PCSK6, ZNF239, BRPF1, GTF2IRD1, DPF1, PARD3, TRIOBP, GLRA1, RCBTB1, WDR25, ROPN1B, ZNF440, L1TD1, ZBTB3, CARF, ZNF267, EPHA4, SLC18A3, KCNQ4, TOR1A, JADE3, TCF3, TCEA2, CHMP4A,
PLK4, MARK2, PDE8A, FZD2, RFPL2, APH1A, UTF1, GNAS, ADAM30, TAS2R8, LOC100131825, LOC441601, BSG, MRPS2, CD46, MIS12, RAX, PPP1R12B, LRP1B, TM7SF3, LRRC14, CTLA4, COPS8, HMCES, PCDHB1,
OR2F1, SCNN1D, HPSE2, PNMA2, KIR3DS1, PTCD1, TNFSF8, MBTPS1, CLIC5, CLDN11, SPAG7, PTPRT, PCIF1, PAX7, PPP1R8, GSTM1, INPP1, C3orf18, NDUFAF5, DCLK1, LINC01565, IFT56, MUSK, NXT1, CYBRD1,
PRRG2, PARP11, GABRQ, LLPH, LUZP4, RNASEH2B, SMO, FOXE3, POLR2I, TEC, UCN, TRMT9B, CDC14A, LBR, ZBTB39, STAU2, HTR1B, TIAM1, STK25, SCN2B, BPY2, GON4L, FOXM1, NOS1, GSPT2,
MRPL58, EPB41L2, CTDP1, ALOX5, NF1, SLC25A31, PPDPF, CERS6, DGKQ, CCNT2, PIGH, SOX21, MTA1, APOL5, PARP12, PECR, PPP4R3A, ZNF835, MNT, DNAJC22, ADD1, ZNF304, CETN1, KIF13A, E2F6,
TCEAL4, ZNF343, SCEL, GAPDH, RPAP1, ZNF816, ADAMTSL4, GDAP2, AGO3, COQ10B, ZMYM4, APBB1, IQSEC3, PDE11A, CDK7, CNDP2, RAD17, CSDE1, SOX11, ATRX, USP33, PAQR6, SLC25A21, ZNF460, WDR55,
OGG1, CSN1S1, MS4A5, INPP5J, POLD4, NDUFB2, CTSO, SCD5, KRT84, SMARCAL1, TMPRSS2, SLC41A3, NCK1, C3orf36, MAP3K9, B3GNT2, UBE2D2, PDE6A, STMN1, CD300C, SERGEF, RNF170, CSTF2T, DPY19L1P1, NOCT,
WWTR1, MEAF6, NUP85, CAPN5, XCR1, IARS2, STX8, FBXL18, KCND1, TRPA1, INTS12, CGRRF1, GAS2L1, RGR, PAPOLG, AMBN, PGAM2, DSTNP2, S100A13, GLUL, FCRL2, DALRD3, PLPBP, NAA80, CD6,
IL22, GMEB1, KIF2A, NT5DC2, IL25, LPAR2, AARSD1, MEX3D, MANBA, PHF2, HSD17B3, RACGAP1, NSG1, HSD3B2, PSME4, ICMT, ADAM5, DENND2D, HOXB8, TRIM21, SLC4A7, PRKD3, CSRP1, PHAF1, FRYL,
CLDN15, COL14A1, FAM186A, C2orf72, PAIP1, MOB1A, GTF3A, FBXL6, APC2, SPEN, MED16, SPOCK1, DCAKD, FAM184A, LSM5, N4BP3, RFWD3, MUC8, NR1H4, INPP5E, C2CD5, PBX2, MAGEC2, LOC145678, CER1
